Set: Shiga toxin type 1_human_macrophage-like THP-1 cells_GDS4041_microbe:175
Species: Homo sapiens
Database: Enrichr library Microbe Perturbations from GEO
Study: GDS4041
Set type: genes differentially expressed after infection
Resource: http://www.ncbi.nlm.nih.gov/geo/

Up-regulated or higher (347):
NFKB1, SLC25A5, RNASEK, GAPT, TNFAIP3, EIF1, DOK2, JAG1, GNG5, ASS1, STAT3, PPBP, MTCH1, H1-0, SASH3, EIF5, CD52, SRSF7, HSPA8, ADRM1, DNAJB1, CRABP2, CSRNP1, PPP1R15B, CCL3,
KHDC4, SRSF2, ZFAND5, BCL6, FN1, ERRFI1, ATF4, PLEK, PPP1R15A, SDE2, GSTO1, DYNLL1, TGFBI, HIF1A, FOS, NR3C1, TNFRSF12A, BEX3, DECR1, CDKN1A, ARL8B, RND3, VAT1, ZNF697, SHC1,
PTGS1, THBD, HSPB1, PLD3, RRM2, BAG3, CXCL3, SHOX2, PLEKHO1, HSPA1B, TAF7, PGBD5, PLAUR, RYBP, MT1X, EGR2, DDX21, ZSWIM6, CEBPD, GLIPR1, CXXC5, PRDM1, SERTAD2, TYROBP, MAFF,
UBC, DUSP2, PICALM, TANK, CYB561A3, MED15, TLR1, MCL1, GOLPH3, HLA-B, BAZ1A, TRIB1, YWHAG, PABPC4, FOSL1, CD14, WEE1, BRD2, EIF3H, RGS1, RLF, CCN1, H2AC6, HLA-C, NFYC,
AKIRIN2, CAB39, ANXA1, KLF6, IER3, ZNF267, UQCRH, RSRC2, FCGR1BP, TNFRSF1B, IGF2R, SAT1, NABP1, BASP1, APLP2, TUBB4B, NCKAP1L, VDAC2, TLNRD1, GAS2L3, FABP4, GLUL, BHLHE22, MAFB, RHOB,
ATP6V1E1, BHLHE40, YTHDF2, PLAU, FBXO30, CCL20, TNF, PRKCD, KLF10, FOXD1, ELOVL1, H2AC19, ACVR2A, NEAT1, PGAM1, ATP6AP1, FABP5, MS4A7, MYL6, SNHG1, YWHAZ, CCL4, LONRF3, MMP7, MEF2C,
ARL4C, NFKBIZ, ATP5F1C, NFKBIE, DUSP5, DNAJA1, CHCHD10, DBI, MSR1, CCNL1, IER5, FCGR1CP, SERTAD1, ZC3H12A, CREG1, OTUD1, BIRC2, UQCRFS1, WTAP, NCOA4, MIR4435-2HG, ADAMDEC1, VEGFA, CD83, CCR1,
APOC1, JUND, NINJ1, C5AR1, CTSB, GNA13, C1orf54, SQSTM1, ECHS1, FOXN2, TP53INP2, RGS16, HEXB, BTG1, ZWINT, ARID5A, CERS2, TIPARP, SPRY2, ELF1, CPEB2, MAP1LC3B, SNHG8, MFSD1, UGCG,
PTGER4, H2BC12, TOB1, LPL, THEMIS2, CXCL1, LRIF1, S100A9, IRS2, NFKBIA, ECM1, CYTIP, KMO, RAB7B, SELENON, CTSL, MMP14, QPRT, ZBTB21, GCLC, HBEGF, FAM53C, TMSB10, SGK1, CXCL8,
GDI2, METRNL, NXF1, H3-3B, EGR1, SCAF8, ID2B, MYC, HLX, SUSD6, SQOR, JUNB, ATP2B1-AS1, TIMP1, ZFP36, AREG, EIF4A3, ZYX, FOXO3B, LCP1, BTG2, DYNLT1, UFC1, PJA2, HMOX1,
ZNF281, VIM, NDUFB5, TM6SF1, PHLDA1, MFSD2A, CREM, CYP1B1, PLIN2, PSMC1, GTF2B, ATF3, NAMPT, HSPA1A, IL10RA, RGCC, DDIT3, LIPA, UBE2S, PFDN2, H2BC21, IFI30, DDX5, ERF, MMP8,
JUN, IER2, CEBPB, APOE, DUSP1, STX12, FILIP1L, RUNX3, CITED2, G0S2, CEP170, CTSS, FOXO3, TIMP2, GPC4, H1-2, IRF2BPL, MXD1, ARRDC4, MRFAP1, PEA15, ADM, SATB1, MIR663AHG, DUSP10,
TUBB3, STK38L, PSAP, DUSP3, PIM3, GLIPR2, ATP1B1, FOSL2, MAD2L1BP, TIMP3, SLC20A1, PPIF, IFITM2, DUSP6, DNTTIP2, GEM, LGALS3, PLEKHO2, MRPS6, VCL, PCBP1, H2BC12L, CHTF8, PACSIN2, NRGN,
LOC346887, RAB9A, TNFRSF21, RAP2B, DDIT4, INSIG1, IRF2BP2, PMAIP1, GPNMB, IL1B, TXNIP, RAN, CTSZ, RESF1, MT2A, ZFP36L1, ST3GAL5, RGS2, TSC22D1, HSP90AB1, VMP1, NFIL3

Down-regulated or lower (253):
ENG, NIBAN1, NACA4P, ZC3H12D, RPL11, ALOX5AP, SMAP2, NPM1, BCL2A1, MARCKSL1, CTSD, RPS13, AGPAT5, SH3BGRL3, RPL23A, VCAN, GTF3A, DEGS1, GYPC, CFL1, NME1-NME2, RPS25, RACK1, RPL35, RPS2,
DNAJB11, PPT1, UBA52, TRIM58, NCF1C, ALCAM, RPS29, C16orf54, HNRNPA3, GGH, SUMO3, RPL10A, MT-CO3, YBX1, HDAC1, TMBIM4, WWP1, ACTB, RPL6, RPL27, TMEM123, ZMPSTE24, RPL8, RPL34, PGK1,
CAPG, MSN, ITGA6, ACTR3, OSTC, HYOU1, ATIC, ARHGDIB, RPS20, RPS27A, RPS11, RPL13A, DARS1, SPP1, EEF1B2, PSME2, PRELID1, H3P6, CSTA, RPL23, PPCS, CCT4, IL6R, RPS12, MT-CO1,
ALDOA, PTMAP5, DAD1, GPI, HMGB1, TMEM255A, CD81, RPL31, DDOST, P4HB, RPL26, SELENOF, LDHA, MT-ND4, PFN1, RPS8, PARP1, PTGES3, FAT1, LGALS1, TXN, NCF1, CCL5, ITGAL, CDK2AP1,
EI24, SQLE, PINLYP, RPN1, CMPK1, TMSB4X, PTMA, RPL36A, PNPLA2, RPL13AP6, ARPC3, LAIR1, LYPLA1, PARK7, EEF1A1P9, RPS17, PPIP5K2, RPL3, CDC20, NT5DC2, RPL29, CORO1A, MIF, HMGA1, DDIT4L,
TFRC, RPL18, COX7A2, RPS3, HSP90AA1, EEF1G, UXS1, KCNJ2, IL10RB, RPL24, NPC2, NBPF15, HSD17B11, RFLNB, HMGN1, ALDH9A1, RPL9, MAN2B1, RBM3, LOC100505937, SNORA71B, SPOCK1, RPL36, ERP29, FEZ1,
MIR1244-3, ABRACL, TAGLN2, LBR, FTH1, LYZ, RPS6, EVI2B, PTDSS1, CSK, MLEC, CTSH, TALDO1, EIF3D, LAP3, MTSS1, ARL6IP5, RIMS3, AGO2, RPSA, CCND3, SNX3, TMEM230, RPS18, FCGRT,
NME1, CAPNS1, TRIM28, ENO1, MRPL3, PPIB, CBX3, RPL12, COMMD8, TPT1, RPS5, OLA1, LINC00520, PKM, RPL19, GINM1, UQCRC1, PSMA4, RAC2, PAPSS1, HDGF, GAPDH, PSME1, TMEM45A, DPYSL2,
RILPL2, RPL5, ANP32B, CCNG1, PECAM1, MT-ND2, RPL39, CBX6, LOC100507328, COX6C, OLIG1, RPL4, NARS1, MORF4, EPRS1, TUBA1C, RPS4X, RRAGD, HNRNPA1P10, S100A10, CDC50A, ITM2B, PRAG1, NCAPD3, RPL14,
LY75, RPS26, RPS15, SPCS1, TXNDC5, MORF4L1, RPL21, RPL41, TLR2, FCER1G, IARS1, OPHN1, CD164, PTP4A2, RPL32, HSP90B1, RPS7, ARPC1B, LOC728825, PLP2, IFI6, SH3KBP1, LUZP6, MT-ATP6, RPS16,
RPS23, PABPC3, STARD3NL
